Compound: tropicamide
Species: Homo sapiens
Database: DSigDB
Evidence: expression signature from Connectivity Map microarrays

Down in HL60 cells (3):
DCAF7, MKRN1, WSB1

Up in HL60 cells (2):
- TAF15 (TATA-box binding protein associated factor 15)
- APP (amyloid beta precursor protein)

Down in PC3 cells (1):
LINC00273
